Organism: Rattus norvegicus
Source: Enrichr library DrugMatrix
Set type: genes differentially expressed in rat or human cells and tissues after a compound
Resource: https://ntp.niehs.nih.gov/drugmatrix/

Up-regulated or higher (316):
Aadac, Abat, Abcc2, Acadm, Acly, Acsl4, Acss2, Actl6a, Adi1, Adora3, Adtrp, Afg3l2, Ak2, Akr1c14, Akt2, Alad, Alb, Aldh3a2, Amacr, Anapc2, Ang, Aopep, Apcs, Apoa1, Apoa2,
Apoa5, Apoc1, Asgr1, Asgr2, Aspg, Asxl1, Tat, Atp5f1a, Atp5mf, Azgp1, Baat, Babam2, Bri3, Btf3l4, C13h1orf115, C3, C4bpa, C4bpb, C9, Calm2, Ccs, Cdh1, Cdo1, Cdv3l1, Cebpa,
Cert1, Ces1e, Cfi, Chmp5, Churc1, Cib1, Clk4, Clta, Cltc, Cnn3, Commd6, Comt, Copb2, Cops4, Coq10a, Cox14, Cox7b, Cpq, Cpt1a, Cstb, Cxcl11, Cyp2a2, Cyp2e1, Cyp3a23-3a1, Cyp51,
Cyp7a1, Dcxr, Ddx27, Decr1, Dgat2, Uox, Dpyd, Dpys, Dstn, Dusp11, Ebpl, Eif3h, Emc3, Enpp2, Ephx2, Erlin1, Fabp1, Fads1, Fads2, Fahd1, Fahd2a, Fam76a, Fasn, Fetub, Fgf9,
Fh, Fmc1, Fmo5, Ftcd, Fth1, G0s2, Gadd45a, Gamt, Gcgr, Gch1, Gck, Gclm, Gemin6, Ghr, Glod5, Glul, Gnai3, Gpat4, Grpel1, Gtf2h5, Gys2, Hacl1, Hadh, Hao2, Hdip1,
Herpud1, Hexa, Hibadh, Hmgb1, Hmgcr, Hmgcs1, Hnrnpk, Hnrnpm, Hsd17b10, Hsd17b2, Hsd17b6, Hspa8, Hspb8, Htra1, Hypk, Iah1, Idi1, Il6r, Itih3, Itih4, Jade1, Jtb, Kcna2, Khk, Klkb1,
Krcc1, Lactb2, Lamp1, Lcat, Lipc, Lrp11, Maged2, Masp2, Mat1a, Mat2b, Mbl1, Mgat4b, Mgmt, Mpc1, Mpnd, Mrpl16, Mrpl18, Mrpl41, Mrpl43, Mrpl9, Mrps25, Msmo1, Msrb1, Mtarc1, Mtarc2,
Mtss1, Mvd, Naxd, Ncl-ps1, Ndfip1, Ndufa5, Ndufb10, Cbfb, Nipsnap1, Nlgn2, Npc2, Npm1, Nr0b2, Nrep, Oaf, Os9, Pabir1, Pah, Pbld1, Pcbp1, Pdcd6, Pef1, Pemt, Pgrmc1, Phb2,
Phpt1, Plaat3, Plg, Pon2, Popdc2, Ppcs, Ppp1cb, Ppp1cc, Prdx1, Prkd3, Prph, Psma2, Psma4, Psmb10, Psmb4, Psmb7, Psmd5, Psmd9, Psme1, Ptpn21, Pxmp2, Rab5a, Rab5if, Rbm8a, Rbp1,
Rcl1, RGD1565157, RGD1565889, Rida, Rmnd5a, Rnase4, Rnaset2, Rnf130, Rnf7, Rnls, Rpl10, Rpl23, Rpl32, Rpl6, Rps19, Rps5, Rps6, Rps8, Rpsa, Sar1b, Sars1, Sc5d, Scp2, Sdc2, Sds,
Sephs2, Serpina10, Serpind1, Slc19a2, Slc25a25, Slc2a2, Slc2a9, Slc37a4, Smad5, Smim26, Smim7, Snrnp25, Snx2, Sod1, Sorbs1, Spag9, Spp2, Srd5a1, Srsf11, Srsf5, St3gal6, Stbd1, Stmp1, Sub1, Sult2a1,
Tacr1, Tarbp2, Tardbp, Tars1, Tbca, Timm10, Timm13, Tm4sf4, Tm9sf2, Tmem135, Tmem14c, Tmem150a, Tmem256, Tmem50a, Tpt1, Tram1, Trir, Trpm7, Tsen34, Tspan12, Ttn, Txndc15, Uba2, Ugdh, Ugp2,
Ugt2b15, Ung, Upb1, Uqcrh, Urah, Use1, Uxt, Vdac2, Vkorc1, Vtn, Washc3, Xpo1, Ywhah, Zfand6, Zfp260, Zfp36l2

Down-regulated or lower (284):
Cmtr1, Rad23b, RGD1309362, Lrp1, Pecr, Hrg, Ldha, Rarres2, Pdia3, Kank1, Tmed7, Atp5mc1, Acp2, Agt, Lrpap1, Fcgrt, Ddx6, Lage3, Pck1, Cox5a, G6pc1, Ghdc, Prdx4, Atp5pb, Tmed9,
Bkgd, Plbd2, Hal, Thada, Mrps7, Ces1c, Psma6, Itm2c, Cyp2f4, Clcc1, Tubb4b, Mtx2, Enpp3, Cisd3, Psmg1, Tprg1l, Cyp2c6, Fbxo9, Slc10a1, Trappc1, Gstm1, Gsta3, Sdhb, Ube2z, Zfp36l1, Otc,
Selenop, Shmt2, Plpp3, Sec11c, Cyp3a18, Atp5f1d, Ehhadh, A2m, Rps17, Vamp4, Cycs, Nt5e, Ndufb11, Tmem126a, Slc6a13, Znrf1, HSD3B, Ei24, Insig2, Tspan31, Magt1, Rpl12, Asic3, Mgst1, Sumo3,
Mrfap1, Slc6a18, Ndufaf8, Fermt2, Pnp, Rps20, Uqcrc2, Canx, Kynu, Hmgn1, Cyp1a2, CES5, Tfrc, Rpl39, Anapc5, Cd302, Rack1, Tmed10, Ddc, Adh1c, C17h6orf62-ps1, Stat3, Sult1e1, Pmpca, Lamp2,
Cpb2, Tmem176a, Ndufa3, Wfdc2, Degs1, Atp5mc2, Hspe1, Lman1, Ndufa10l1, Slpi, Tent2, Pon1, Smpd1, Vegfa, Cyp2c11, Stard10, Grhpr, Bmal1, C1qb, Parp16, Nudt4, Nfatc4, Carhsp1, Septin9, Csad,
Ppp1r3c, Wdr83os, Avpr1a, Dcun1d5, Cib2, Psmd6, Vps29, Ntmt1, Wdr13, Eif4g2, Cyp2c22, Ca3, Myh9, SULT1C1, Copz1, Oas1k, LOC302085, Arhgef19, Retsat, Mrps5, Abcc6, Pex19, Cept1, C1qa, Ndufb8,
Pgk1, Slco2b1, Cdkn1a, Furin, Cisd1, Pnrc1, Rpl10a, Ip6k1, Echs1, S100a16, Akr7a3, Cbs, Rnf114, Pgam1, Acox2, Cd1d1, Tln2, Pts, Fah, Immt, Rbpms2, Acsl1, Akr1d1, Uqcc2, Mrpl15,
Ndufs7, Serpini2, Atp6ap2, Wbp1l, Katnbl1, Hspa5, C2, Acadvl, Cd14, Coa5, Tsku, Cp, Cth, Mag, Fabp7, Ccdc47, Akap4, Dab2ip, Macrod1, Lypla2, Maob, Reep6, Serpina3c, Tst, Sert1,
Pttg1ip, Ccl6, Gbe1, Pfkfb1, Hp, Pgap6, Slc34a2, Mcee, Tcp1, Osgin1, Psmd2, P4hb, Abtb2, Ncln, Clu, Clpx, Sod2, Cideb, Map2k5, Pigr, Wbp2, Sult1a1, Ppa1, Ethe1, Ttc13,
Gsta2, Dlc1, Gabarap, Gda, Serpina3n, Tmem205, Ssr2, C1qc, Fem1b, Akr1a1, Egfr, Cyb5a, Irf2bpl, Prelid1, Clec4f, Gjb1, Pxmp4, Cox19, Pitpnb, LOC100125365, LOC685548, Ctss, Cxcl12, Cd74, Rnasek,
Mif, Notch2, Fcna, Napa, Nit1, Atp5mc3, Rnf8, Aox1, Prodh1, Acaa2, Ybx3, Nme2, Adipor2, Icam1, Cdc50a, Rcbtb2, Rnf10, Stt3b, Stac3, Abhd8, Arf5, Abi1, RGD1561181, Bach1, Orm1,
G3bp2, Peli1, Isca2, Sec11a, Snw1, Eef2, Cops9, Sparc

Gene list: Metronidazole-50 mg/kg in Water-Rat-Liver-1d
